CCNJ
Homo sapiens, Harmonizome dataset CM4AI KOLF21J CRISPRi Gene Perturbation Atlas

cyclin J.  (NCBI Entrez Gene Database, 54619)

Set type: gene perturbation
Association: gene-gene perturbation associations by differential expression of gene A following perturbation of gene B
Measurement: gene expression by RNA-seq

Increased expression (237):
UPK3A, TMEM176B, SOX14, ADTRP, SKOR1, FOXR1, PAX9, FETUB, CEP295NL, ASB12, TAL2, PLIN1, OR51A7, CD274, SRMS, MYBPHL, LRRD1, PARP3, SLC6A7, SLC5A1, SACK1C, SLC26A4, SLC46A3, HCRTR2, TRPV6,
SPX, RPEL1, ITIH2, FAM9B, CLCF1, SGCA, TPH1, WFDC11, CD33, IRX6, RSPH1, TMEM100, SFTPB, C9orf152, OR1L8, MAGED4, SHE, NPIPA8, WNT8B, MUC22, TBATA, ATOH1, IRX4, ACKR5, PNLIPRP1,
BMP15, STMN4, SPRR2F, FMO2, CEACAM8, PROC, OR1C1, ASB4, DOK2, ALDOB, EIF2S3B, LOC124902694, RAMACL, CTXND1, SERTM2, H3C3, MEIOSIN, TENT5D, GARIN6, TOMT, SMIM41, GRAP, GATA4, ANXA10, CALCA,
CLIP4, CCR6, CLDN5, PCDHA3, RS1, PDILT, MS4A6E, ELAC1, AWAT1, MYOC, GATA6, MLANA, CNTN6, UGT2A1, HNF1B, LTB, ZAR1L, TAS1R1, VCX3A, UTS2, CCDC116, C5AR2, KRT13, TMEM132E, DNAJB13,
RBMXL2, EDN3, LCT, KCNS1, CLRN1, SULT2A1, NBPF8, RORC, FAM25G, TBC1D28, CSF3R, TRIM29, ACSM5, RUFY4, TOPAZ1, PRSS53, GPR50, AKNAD1, PCDHGA3, WNT7B, GFRAL, PENK, CTSF, SLC6A20, ALDH3A1,
NKX6-1, IGIP, IL26, TMEM255A, TG, SAMD5, EVPLL, P2RY13, CCL15, ISL2, CDK20, SLC22A24, COL6A5, C20orf144, CHRNA6, PDK4, TAS2R41, SDSL, RERGL, TSKS, KCNH3, CACNG3, SLC28A1, FOXP3, CLCNKA,
LOXL4, TMPRSS15, PSG11, SLX1B, OR52N2, ANXA1, STOML3, PXT1, MST1, NUTM2A, SLITRK6, CMPK2, RGPD6, PNMA8C, C19orf38, PSMD7, ARMCX6, RAC2, ANGPT4, MC1R, SPON2, LOC107985101, ICAM1, C17orf113, HYI,
CASP8AP2, SPATA12, AGO4, ESD, EZR, NOL8, LTB4R, ELOF1, ANTXR2, MDH1, NMT1, CCDC169, SLCO4A1, API5, GGA2, CXorf38, NDUFB8, PRXL2C, TTYH2, NPM3, HPSE, DPH6, WDR90, EPDR1, DHTKD1,
TYW5, NDUFA6, PLEKHB2, CD200R1, NRSN2, CAPN2, DGKZ, LLGL2, TICRR, RHPN2, PRKN, MRPL16, RPS7, ANAPC7, RBM26, METTL17, POLR2F, ZNF487, MTMR4, HTR2C, FANCM, SIX1, RREB1, EIF4E2, CLCN7,
INTS9, CHORDC1, CDC123, RPS6KB2, PLA2G6, TBX6, CDH15, CLSTN1, KLHL24, SNX11, EIF2AK1, SLC17A9

Decreased expression (128):
DUSP26 DAND5 CFAP43 SLC24A5 HARBI1 PIWIL2 LRP2BP FLT3 MAP7D1 C8orf74 TTPA RAD21L1 G0S2 TUBA8 UFSP1 IER5L LKAAEAR1 CYGB SYTL5 ROM1 SNAI2 CCDC38 VENTX RPH3A PSCA
OCM CTSO FERMT3 SPMAP2L UBE2QL1 TAS2R31 SPATA16 C3AR1 MROH7 C7orf78 UPK1B TMED6 NAPSA AP5S1 SLC39A4 SFTPD MPPED1 SLC3A1 RAD18 SPDYE12 BEGAIN ZFAND5 TMEM128 SEMA6D TMEM208
SMNDC1 PITPNM3 OCA2 PDE7A CDC27 SLC12A1 EBF4 TBC1D9 OVOL1 ZNF540 LAMA4 ELFN1 NDUFB2 AP4B1 ADIPOR2 FAM217B UBR1 NRM DLGAP1 MROH9 CARF TMEM240 CCNI PRXL2A EARS2
DNAI1 SEMA7A VARS1 DNAH5 CNTN3 ARC GPX2 ECE2 ADGRA2 PRR14L PLA2G10 LRRIQ1 ADORA2A PRKCQ MRPS22 ITGB4 FBP1 FAM133A WDCP S100A16 CCDC144A CD79B SULT1A3 ANKRD37 PCNX1
CLDN1 P2RY11 PRDM6 CADM1 CYB5D1 CYP4V2 RFLNB ARHGAP22 CALM3 EIF4EBP3 GNB2 POLR2E PDXP NAA30 BCR IDH1 EPC1 MKRN2 CEP97 USP1 CLDN4 CEP76 SCAF8 FGFR1 MARCKSL1
CDC50B LRRC4C RAB11FIP2
